Organism: Homo sapiens
Source: Harmonizome dataset LINCS L1000 CMAP Chemical Perturbation Consensus Signatures
Set type: small molecule perturbation
Association: gene-small molecule associations by differential expression of gene following small molecule perturbation
Measurement: gene expression by L1000 assay

Increased expression (3):
- TLR4 (toll like receptor 4)
- GASK1B (golgi associated kinase 1B)
- RPS4Y1 (ribosomal protein S4 Y-linked 1)

Decreased expression (1):
- COG2 (component of oligomeric golgi complex 2)

Gene set: SA-102042
